# CPC013 PC3 6H-s1057-10.0

Organism: Homo sapiens
Source: Enrichr library LINCS L1000 Chem Pert
Set type: genes differentially expressed after treatment with a drug or compound
Resource: https://clue.io/

Up-regulated or higher (129):
LOXL3, MAP3K7, PLXDC1, GTF2H2B, WNT7A, LHCGR, CEP83, XK, RAP1GAP, FOXRED2, CRTC3, SMNDC1, CLDN7, SLC38A6, EDA2R, AP2S1, PHKB, ATP6V1E1, AMPH, HSD17B11, CTBP2, SSTR3, ELAVL1, JUN, ARL4C,
UBE2C, ANP32A, TRAPPC3, CYP3A43, ADH5, WASHC3, CA14, REEP4, CAPN10, DDX28, CCR9, RGS5, CCR6, ARID5B, SLC22A1, RIMS2, CNTN1, CFH, PAIP1, RREB1, CDH3, ERLIN1, MLN, PKLR, ACTG1,
CEP72, STX1A, MNAT1, CRY2, DTL, ABCA5, ALDH18A1, RFX1, DSG2, ADCYAP1, EZH2, NOTCH1, ST6GAL1, PPP1R14B, AQP1, EMC7, CORIN, PLXNA1, PGRMC1, SIKE1, BCKDK, ABCA6, NPEPL1, RPA1, C5,
RFPL2, PTPN22, CCL5, GUF1, TMCO1, CPD, ZNF443, GABRB3, AK2, EPB41L3, DNAI2, WSB2, DNAH9, NRP2, SMC1A, HLF, CAT, DGAT1, RPL18, CEP76, SYK, CDK17, CDHR1, DBP, DNTTIP2,
ATP1A1, UBQLN2, DPM2, CERS4, PTK2B, AKR1C3, COTL1, FAM184A, NQO2, AGO2, CA12, APOE, ATP2C1, NUSAP1, COL1A1, AAK1, IGFBP1, JPT2, DKK3, NAXD, ARHGEF3, GYS1, TM4SF1, ATP2B2, ATXN10,
BCL10, CCL25, EHMT1, FAIM

Down-regulated or lower (68):
- SEC61A2 (SEC61 translocon subunit alpha 2)
- LINC01565 (long independently transcribed non-coding RNA 1565)
- DTX2 (deltex E3 ubiquitin ligase 2)
- ART3 (ADP-ribosyltransferase 3 (inactive))
- IFT74 (intraflagellar transport 74)
- FEV (FEV transcription factor, ETS family member)
- HNRNPH2 (heterogeneous nuclear ribonucleoprotein H2)
- ALDOA (aldolase, fructose-bisphosphate A)
- CLTB (clathrin light chain B)
- HPCAL4 (hippocalcin like 4)
- DDX3X (DEAD-box helicase 3 X-linked)
- CAPRIN1 (cell cycle associated protein 1)
- ATXN7L1 (ataxin 7 like 1)
- ISL1 (ISL LIM homeobox 1)
- NUP133 (nucleoporin 133)
- CALM1 (calmodulin 1)
- CD81 (CD81 molecule)
- CYP2E1 (cytochrome P450 family 2 subfamily E member 1)
- MPP3 (MAGUK p55 scaffold protein 3)
- TBC1D16 (TBC1 domain family member 16)
- HOXA10 (homeobox A10)
- API5 (apoptosis inhibitor 5)
- COPB2 (coat protein complex I subunit beta 2)
- SNTB2 (syntrophin beta 2)
- FOXG1 (forkhead box G1)
- PGRMC1 (progesterone receptor membrane component 1)
- GFPT1 (glutamine--fructose-6-phosphate transaminase 1)
- COPZ2 (coat protein complex I subunit zeta 2)
- CLEC1B (C-type lectin domain family 1 member B)
- AKR1C1 (aldo-keto reductase family 1 member C1)
- CLN3 (CLN3 lysosomal/endosomal transmembrane protein, battenin)
- CDC14B (cell division cycle 14B)
- PLCB3 (phospholipase C beta 3)
- RECK (reversion inducing cysteine rich protein with kazal motifs)
- CREBBP (CREB binding lysine acetyltransferase)
- FASTKD2 (FASTK mitochondrial RNA regulator 2)
- GZMK (granzyme K)
- OXCT1 (3-oxoacid CoA-transferase 1)
- NUS1P3 (NUS1 pseudogene 3)
- BAHD1 (bromo adjacent homology domain containing 1)
- RETREG2 (reticulophagy regulator family member 2)
- CAPNS1 (calpain small subunit 1)
- CCKBR (cholecystokinin B receptor)
- PPP6R1 (protein phosphatase 6 regulatory subunit 1)
- NRTN (neurturin)
- CEBPB (CCAAT enhancer binding protein beta)
- CDC42 (cell division cycle 42)
- FZD9 (frizzled class receptor 9)
- CRISP3 (cysteine rich secretory protein 3)
- AK2 (adenylate kinase 2)
- KIRREL1 (kirre like nephrin family adhesion molecule 1)
- PPWD1 (peptidylprolyl isomerase domain and WD repeat containing 1)
- MAPKAPK2 (MAPK activated protein kinase 2)
- CDC42BPA (CDC42 binding protein kinase alpha)
- CD4 (CD4 molecule)
- CLN5 (CLN5 lysosomal BMP synthase)
- NRSN2 (neurensin 2)
- CRYZ (crystallin zeta)
- AMDHD2 (amidohydrolase domain containing 2)
- LYRM1 (LYR motif containing 1)
- PAGR1 (PAXIP1 associated glutamate rich protein 1)
- TP53BP1 (tumor protein p53 binding protein 1)
- KNG1 (kininogen 1)
- FAM53B (family with sequence similarity 53 member B)
- IQGAP1 (IQ motif containing GTPase activating protein 1)
- ULK2 (unc-51 like autophagy activating kinase 2)
- QTGAL (queuosine-tRNA galactosyltransferase)
- DNMBP (dynamin binding protein)
